Organism: Homo sapiens
Source: Harmonizome dataset LINCS L1000 CMAP Signatures of Differentially Expressed Genes for Small Molecules
Set type: small molecule perturbation
Association: gene-small molecule associations by differential expression of gene following small molecule perturbation
Measurement: gene expression by L1000 assay

Increased expression (111):
- ZNF331 (zinc finger protein 331)
- TPBG (trophoblast glycoprotein)
- CTH (cystathionine gamma-lyase)
- BHLHE40 (basic helix-loop-helix family member e40)
- NRIP1 (nuclear receptor interacting protein 1)
- CCNL1 (cyclin L1)
- LIF (LIF interleukin 6 family cytokine)
- FOS (Fos proto-oncogene, AP-1 transcription factor subunit)
- ICAM3 (intercellular adhesion molecule 3)
- GATM (glycine amidinotransferase)
- LAMC2 (laminin subunit gamma 2)
- TUFT1 (tuftelin 1)
- ETS1 (ETS proto-oncogene 1, transcription factor)
- KLF10 (KLF transcription factor 10)
- JUNB (JunB proto-oncogene, AP-1 transcription factor subunit)
- SGK1 (serum/glucocorticoid regulated kinase 1)
- POSTN (periostin)
- 1060P11.3
- MYC (MYC proto-oncogene, bHLH transcription factor)
- FOSB (FosB proto-oncogene, AP-1 transcription factor subunit)
- ARHGAP29 (Rho GTPase activating protein 29)
- COL14A1 (collagen type XIV alpha 1 chain)
- CCN1 (cellular communication network factor 1)
- HSPA6 (heat shock protein family A (Hsp70) member 6)
- JUN (Jun proto-oncogene, AP-1 transcription factor subunit)
- FHL2 (four and a half LIM domains 2)
- ESR1 (estrogen receptor 1)
- FN1 (fibronectin 1)
- SERPINE1 (serpin family E member 1)
- PEG3 (paternally expressed 3)
- JUND (JunD proto-oncogene, AP-1 transcription factor subunit)
- AREG (amphiregulin)
- RHOB (ras homolog family member B)
- IL6 (interleukin 6)
- GADD45A (growth arrest and DNA damage inducible alpha)
- KLF6 (KLF transcription factor 6)
- CXCL1 (C-X-C motif chemokine ligand 1)
- WIF1 (Wnt inhibitory factor 1)
- HSD11B1 (hydroxysteroid 11-beta dehydrogenase 1)
- EGR2 (early growth response 2)
- MAFF (MAF bZIP transcription factor F)
- DUSP2 (dual specificity phosphatase 2)
- ALDH1A3 (aldehyde dehydrogenase 1 family member A3)
- EZR (ezrin)
- ICAM1 (intercellular adhesion molecule 1)
- PTGER4 (prostaglandin E receptor 4)
- TFF3 (trefoil factor 3)
- BCL2A1 (BCL2 related protein A1)
- RUBCNL (rubicon like autophagy enhancer)
- DNAJB1 (DnaJ heat shock protein family (Hsp40) member B1)
- SOX4 (SRY-box transcription factor 4)
- GPR137B (G protein-coupled receptor 137B)
- EGR1 (early growth response 1)
- HES1 (hes family bHLH transcription factor 1)
- THBS2 (thrombospondin 2)
- NDRG1 (N-myc downstream regulated 1)
- CCN2 (cellular communication network factor 2)
- GPRC5A (G protein-coupled receptor class C group 5 member A)
- ATF3 (activating transcription factor 3)
- CXCL8 (C-X-C motif chemokine ligand 8)
- ELF3 (E74 like ETS transcription factor 3)
- EMP1 (epithelial membrane protein 1)
- GATA3 (GATA binding protein 3)
- PLAUR (plasminogen activator, urokinase receptor)
- TRPS1 (transcriptional repressor GATA binding 1)
- NR4A2 (nuclear receptor subfamily 4 group A member 2)
- CCL20 (C-C motif chemokine ligand 20)
- TRBC1 (T cell receptor beta constant 1)
- PFKFB3 (6-phosphofructo-2-kinase/fructose-2,6-biphosphatase 3)
- PDGFRA (platelet derived growth factor receptor alpha)
- CRISPLD2 (cysteine rich secretory protein LCCL domain containing 2)
- ITM2A (integral membrane protein 2A)
- RGS2 (regulator of G protein signaling 2)
- MMP3 (matrix metallopeptidase 3)
- PHLDA2 (pleckstrin homology like domain family A member 2)
- TNFAIP3 (TNF alpha induced protein 3)
- COL9A3 (collagen type IX alpha 3 chain)
- TCIM (transcriptional and immune response regulator)
- DUSP1 (dual specificity phosphatase 1)
- ADM (adrenomedullin)
- INHBA (inhibin subunit beta A)
- PTN (pleiotrophin)
- SIK1 (salt inducible kinase 1)
- EGR3 (early growth response 3)
- NR4A1 (nuclear receptor subfamily 4 group A member 1)
- F2RL1 (F2R like trypsin receptor 1)
- LIPG (lipase G, endothelial type)
- NR4A3 (nuclear receptor subfamily 4 group A member 3)
- INSIG1 (insulin induced gene 1)
- CD24 (CD24 molecule)
- CD55 (CD55 molecule (Cromer blood group))
- SRPX2 (sushi repeat containing protein X-linked 2)
- ID2 (inhibitor of DNA binding 2)
- TGIF1 (TGFB induced factor homeobox 1)
- G0S2 (G0/G1 switch 2)
- ZFP36 (ZFP36 zinc finger CCCH-type)
- NFKBIA (NFKB inhibitor alpha)
- PLAU (plasminogen activator, urokinase)
- PDLIM5 (PDZ and LIM domain 5)
- ADAMTS1 (ADAM metallopeptidase with thrombospondin type 1 motif 1)
- PCDH9 (protocadherin 9)
- IER3 (immediate early response 3)
- ANO1 (anoctamin 1)
- GEM (GTP binding protein overexpressed in skeletal muscle)
- PHLDA1 (pleckstrin homology like domain family A member 1)
- HBEGF (heparin binding EGF like growth factor)
- ACKR3 (atypical chemokine receptor 3)
- DUSP5 (dual specificity phosphatase 5)
- NFIL3 (nuclear factor, interleukin 3 regulated)
- CES1 (carboxylesterase 1)
- LPXN (leupaxin)

Decreased expression (21):
BACE2, CCND2, CDK2AP1, CDK4, COCH, DAPK1, DNAJA3, HSPA1A, MAP1B, MCM2, NIBAN1, NUP62, PLEKHA5, PON2, PSPH, SPARC, TFPI2, TM9SF2, TRIB3, WSB2, ZNF512B

Gene set: BRD-K28916077_-666_A375_6.0_h_10.0_um
